Gene list: AST-1306
Species: Homo sapiens
Database: Enrichr library LINCS L1000 Chem Pert Consensus Sigs
Set type: genes differentially expressed after treatment with a drug or compound
Resource: https://maayanlab.cloud/sigcom-lincs/#/Download

Up-regulated or higher (245):
ABCG2, ABLIM1, ACSS3, ACTA2, ADAMDEC1, AGT, AK4, ALDH1A3, ALDH3A2, ALOX5AP, AMDHD2, ANPEP, APOC1, AQP3, ARHGDIB, ARHGEF12, ASCL1, ATP1B1, AUTS2, B3GALNT1, BBOX1, BIN2, BST2, BZW2, CA12,
CA2, CALML3, CAMK2N1, CAPRIN1, CCL5, CCNC, CCNG1, CD2, CD247, CD3D, CD52, CD59, CD69, CDH3, CFAP20, CFB, CLCA2, CPA3, CRELD2, CST7, CSTA, CSTB, CTSZ, CXCL13, CXCL14,
CYB5A, CYBA, DAZAP2, DCXR, DDIT3, DNAJB9, DNM1L, DRC9, DSG3, DSP, EBAG9, EFHD1, EIF2S3, EMP2, ERMP1, ETFB, F2R, F3, FAR2, FASN, FGFBP1, FGFR4, FST, FXYD3, FZD4,
GALNT1, GALNT6, GATA3, GMFG, GNG11, GNLY, GPC3, GZMA, GZMH, HAT1, HDGFL3, HMOX1, HNMT, HPRT1, HSD17B8, IER3IP1, IFI27, IFI44L, IFI6, IFIT1, IFITM1, IKZF1, IL1RN, IL2RB, IL7R,
IMPA2, IRF6, ITM2A, KAZN, KLRB1, KLRK1, KRAS, KRT13, KRT14, KRT15, KRT16, KRT17, KRT19, KRT5, KRT6A, KRT6B, LAGE3, LAMP3, LCK, LCP2, LMO4, LPAR6, LTB, LTBP1, LTF,
LY6D, LYPD3, LYZ, MAOB, MAT2B, MGP, MMP12, MOCS2, MPHOSPH6, MREG, MRS2, MYLK, NAT1, NHERF1, NIP7, NKG7, NPM1, NQO1, NUPR1, PDIA3, PECR, PEG3, PENK, PERP, PGAM1,
PHACTR1, PI3, PIR, PITPNC1, PITX1, PKIG, PKP1, PKP2, PLAAT4, PLBD1, PLEKHF2, PLPP3, PPM1H, PPP1R3C, PRF1, PRKAR2B, PRKCH, PRKCQ, PROM1, PRSS12, PSMD10, PTGES, PTHLH, PTP4A1, PTPRCAP,
PYCARD, QDPR, RAN, RASGRP1, RBBP4, RCAN2, RESF1, RGL1, RGS1, RGS4, RNASET2, RNPS1, RPL26L1, RPS6KA1, RSL24D1, S100A14, S100A7, S100A8, S100A9, S100P, SCGB2A2, SELENOT, SERPINB5, SERPINE2, SERPINF1,
SFN, SHB, SINHCAF, SIX2, SKAP2, SKP1, SLA, SLC1A1, SLC2A3, SLC5A6, SLCO4C1, SNX3, SPINK5, SPRR1A, SPRR1B, SPRR2B, SPRR3, STAT4, STK10, TACSTD2, TARP, TBC1D9, TCEAL1, TEX30, TIMP3,
TMC5, TMEM230, TNFAIP3, TOX, TOX3, TP63, TPD52L1, TRIAP1, TRIM22, TRIM29, TSPAN1, TSPAN31, TYRP1, UQCRC2, VCAM1, XCL1, YWHAZ, ZNF274, ZNF586, ZNF91

Down-regulated or lower (243):
SOX4, TGM2, SERPINA1, LSM5, TENT4A, KIF18B, EGR1, RBM6, NXN, RTN2, USP6NL, PDLIM5, SCRIB, EHBP1L1, DGKD, FXYD5, PELI1, KRT7, SLC7A7, DSE, PTGER3, TLE2, KIDINS220, EGR3, QPCT,
AREG, MAGEA6, BRD4, KIF1B, MAGED1, STX1A, ACAA1, SRGAP2, MAFB, PHLDA2, NDC80, EEF1A2, FAM13A, ACTN4, WDR13, CEBPB, DST, DES, MERTK, PCP4, LAMA5, CTSS, ARNT2, CD151, TFPI2,
TNFRSF21, GAB2, EPHA2, RTN1, LRP10, TSPAN4, SFRP1, SPON1, MRPS2, PMEPA1, ZBTB20, ILK, LAMC2, NLGN4X, ZBED2, SLIT2, TUBB2A, TGFB1, ATP1A2, SLC35E2B, NIT1, PXDN, ARID1A, RUFY2, IFRD2,
PLA2G4A, FOSL2, HLA-DQA1, RASA4, RND3, CASP10, DNAJC6, NOTCH2, IGF1, PON3, MYOF, NFE2L3, TRIO, ZMYM2, AHNAK2, MICALL1, MACF1, NEDD9, TRAF3, IL6, DPYSL3, PTGER4, RABAC1, SORD, ZYX,
COL4A2, AXL, LAP3, ARG2, NCAM1, RBKS, EIF1AY, IGHMBP2, DOCK9, DNAJB2, NR4A2, SPON2, MBOAT7, FLNA, COTL1, PNPLA6, GRIA2, CXCL10, AMIGO2, EPHB2, PCDH9, ADGRE5, LMO3, GBP2, COL9A2,
NOTCH2NLA, HEPH, CDC42EP3, CD40, SIK1, LONP1, ANKRD10, TLE4, PRKCA, PDLIM7, FIS1, MAP7D1, COL5A2, PTBP2, MSLN, NINJ1, CD44, CHST2, ATG2A, BCHE, TNFAIP2, PBX1, SEMA3C, IER3, RABEP2,
KRT8, DCLK1, IRS1, TGFBI, MID1, NBL1, OGDH, TMEM158, ARHGAP29, AOPEP, FGFR1, ACSL1, ACAD8, CDIPT, TFF1, TP53I3, PDK4, SETD5, PFKL, ITGA3, MGLL, PDGFC, ITM2C, SMTN, FBXL12,
MRPL33, LSR, NPTX2, CUX1, ITIH5, BTG3, CDC34, GATA2, CDC42BPB, MPRIP, RAPGEF2, PUF60, ESR1, FAM114A1, MMP7, ID1, TGFB2, HOXD1, INHBB, DPY19L1, CLIP2, STK25, MATN2, PLAC8, PDE10A,
ECPAS, MYL9, NID2, CD55, UBR4, XYLT1, SPINK1, IL1B, EFHC1, KIF14, CRYBG3, ADCY1, TIPARP, GBP1, PLXNB2, ME3, MCOLN1, NT5E, MT1M, INSR, CCN1, RPS4Y1, SORBS1, COQ8A, PLEKHM1,
MAGEA3, REV3L, WT1, KDM5D, HEY2, SUN1, PINK1, CSGALNACT1, TM4SF4, CLDN1, OXTR, NUMA1, GALNT2, PCSK1, EGR2, IRS2, COLGALT1, VPS54
